Set: AD-07-YF79_0.01uM
Species: Homo sapiens
Database: Harmonizome dataset NIBR DRUG-seq U2OS MoA Box Gene Expression Profiles
Description: Dose=0.01uM, N-(4-fluoro-2-methylphenyl)-3-methyl-N-[(2-methyl-1H-indol-4-yl)methyl]pyridine-4-carboxamide, GPBAR1 agonist;TGR5 agonist targeting GPBAR1 (Novartis, 60166172)
Link: https://pubchem.ncbi.nlm.nih.gov/compound/60166172
Set type: drug perturbation
Association: gene-drug perturbation associations by differential expression of gene following drug perturbation
Measurement: gene expression by RNA-seq

Increased expression (1):
KBTBD8

Decreased expression (19):
- VAMP8 (vesicle associated membrane protein 8)
- MB21D2 (Mab-21 domain containing 2)
- DNM2 (dynamin 2)
- RNF24 (ring finger protein 24)
- RNF126 (ring finger protein 126)
- DELE1 (DAP3 binding cell death enhancer 1)
- SLC31A1 (solute carrier family 31 member 1)
- IFI30 (IFI30 lysosomal thiol reductase)
- WDR62 (WD repeat domain 62)
- NSMCE3 (NSE3 component of SMC5/6 complex)
- MAN1C1 (mannosidase alpha class 1C member 1)
- LGALS3 (galectin 3)
- ARVCF (ARVCF delta catenin family member)
- MTFMT (mitochondrial methionyl-tRNA formyltransferase)
- STK24 (serine/threonine kinase 24)
- NELFA (negative elongation factor complex member A)
- GGA1 (golgi associated, gamma adaptin ear containing, ARF binding protein 1)
- TIA1 (TIA1 cytotoxic granule associated RNA binding protein)
- RPL32 (ribosomal protein L32)
